Organism: Homo sapiens
Source: Harmonizome dataset LINCS L1000 CMAP Signatures of Differentially Expressed Genes for Small Molecules
Set type: small molecule perturbation
Association: gene-small molecule associations by differential expression of gene following small molecule perturbation
Measurement: gene expression by L1000 assay

Increased expression (158):
1060P11.3, AACS, ACKR3, ACLY, ACSL3, ADM, AHNAK2, AKR1B10, AKR1C1, AKR1C2, ALDOC, ASAH1, ASMTL, ASS1, ATF3, ATP2B1, BBLN, BNIP3, BNIP3L, BTG1, BTG2, CADM1, CALM1, CAMK2N1, CCDC92,
CD55, CD9, CDKN1A, CHN2, CHST1, CITED2, CLU, COL11A1, COL14A1, CTH, CXADR, CYP51A1, DHCR24, DHCR7, DLK1, DNAJB4, DNAJC6, DUSP5, ENPP1, EPHX1, EZR, F11R, FABP4, FADS1, FADS2,
FAM50A, FDFT1, FDPS, FKBP14, FNBP1, FOSB, FTH1, G6PD, GPNMB, GSTA4, GSTM3, H1-2, H2AC6, H2BC12, H2BC12L, H2BC21, H2BC4, H2BC5, H3C10, H4C8, HMGCR, HMGCS1, HMOX1, HSD17B7, ID2,
IDH1, IDI1, IER5, IFI6, IFNGR1, IGF2R, INSIG1, IQGAP1, JAK1, KCNJ2, KCNK3, KDM3A, KDM5B, KIAA0513, KIF2C, LCN2, LDLR, LGMN, LPIN1, LSS, MAN1A1, ME1, MIR22HG, MKNK2, MMP10,
MSMO1, MT1X, MTSS1, MYH10, MYO1B, MYO1D, NCK1, NDRG1, NEU1, NFIL3, NID2, NPC1, NR4A1, NR4A2, NR4A3, PALLD, PAPSS2, PBXIP1, PCDH9, PCYOX1, PEG10, PGD, PIK3R3, PLK2, PRKAR2B,
PSAP, QPRT, RBP1, RIOK3, S100A8, S100A9, SAT1, SCD, SIK1, SLC12A2, SPTSSA, SQLE, SQSTM1, SSBP2, STC1, STX12, STXBP1, TFAP2A, TFF3, TFRC, TGFBR3, TM7SF2, TNFAIP3, TOB1, TPD52L1,
TUFT1, TUSC3, VLDLR, VSNL1, WIPI1, YPEL5, ZFP36, ZSCAN18

Decreased expression (93):
ACSL5, ALOX5AP, ANP32A, ANP32B, ARHGDIA, ARHGDIB, ATF1, AZGP1, CCNA2, CCNB1, CD74, CDC25A, CENPA, CEP55, CHEK2, COL3A1, CTSG, ERBB3, FEN1, FOXM1, FXYD5, GINS1, GPR171, HLA-DMA, HLA-DPA1,
HLA-DPB1, HLA-DRA, HLA-DRB1, HMGB2, HMGCS2, HOXB2, HOXB6, HOXB7, HSPB1, IFITM2, IFITM3, IGFBP7, KIF11, KIF18B, KIF20A, KRT18, LMNB1, MAD2L1, MCM10, MCM3, MCM6, MECOM, MFAP2, MOK, MRPL15,
MRPS28, NDC80, NES, NOP16, NUCB2, P2RY14, PCLAF, PLAC8, PLP2, POLE2, PRIM1, PSMB8, PUF60, PYCR1, RFC3, RFC4, RFTN1, RGS1, RNASE2, RRM1, SERPING1, SLC38A1, SNRPB2, SORBS3, SPARC,
SPINK1, SRGN, SRI, SRSF1, SSBP1, SUV39H1, TARP, TEX10, TIPIN, TLR4, TMEM176B, TMPO, TPX2, TRIP13, TSEN2, TYMS, VCAN, ZDHHC6

Set: BRD-K64890080_BI-2536_A375_24_h_3.33_um
